# abamectin

Organism: Homo sapiens
Source: DSigDB
Evidence: expression signature from Connectivity Map microarrays

Down in HL60 cells (2):
SLC16A3, EGR1

Up in HL60 cells (1):
CTH

Down in MCF7 cells (1):
ZNF652

Up in MCF7 cells (13):
ASNS, CHAC1, DDIT3, DDIT4, GDF15, NUPR1, PCK2, PHLDA1, PMAIP1, SLC1A4, SLC7A11, TXNIP, VEGFA
